Osimertinib (mesylate)_CHP-212
Homo sapiens, Harmonizome dataset Tahoe Therapeutics Tahoe 100M Perturbation Atlas

Osimertinib (mesylate) perturbation in CHP-212 cell line (Tahoe Therapeutics)

Set type: drug perturbation
Association: gene-drug perturbation associations by differential expression of gene following drug perturbation
Measurement: gene expression by RNA-seq

Increased expression (100):
- DDX1 (DEAD-box helicase 1)
- HSP90AB1 (heat shock protein 90 alpha family class B member 1)
- EEF2 (eukaryotic translation elongation factor 2)
- LPIN1 (lipin 1)
- FAM13A (family with sequence similarity 13 member A)
- HELZ (helicase with zinc finger)
- PABPC1 (poly(A) binding protein cytoplasmic 1)
- HSP90AA1 (heat shock protein 90 alpha family class A member 1)
- MYCN (MYCN proto-oncogene, bHLH transcription factor)
- SPARC (secreted protein acidic and cysteine rich)
- LUC7L3 (LUC7 like 3 pre-mRNA splicing factor)
- VEGFA (vascular endothelial growth factor A)
- PTMA (prothymosin alpha)
- UBR5 (ubiquitin protein ligase E3 component n-recognin 5)
- KMT2C (lysine methyltransferase 2C)
- HILPDA (hypoxia inducible lipid droplet associated)
- PRRC2C (proline rich coiled-coil 2C)
- RPL37A (ribosomal protein L37a)
- KTN1 (kinectin 1)
- PCBP2 (poly(rC) binding protein 2)
- VIM (vimentin)
- WAC (WW domain containing adaptor with coiled-coil)
- PPFIBP1 (PPFIB scaffold protein 1)
- POTEF (POTE ankyrin domain family member F)
- DDIT4 (DNA damage inducible transcript 4)
- DSCAM (DS cell adhesion molecule)
- TOP2A (DNA topoisomerase II alpha)
- DNAJC5 (DnaJ heat shock protein family (Hsp40) member C5)
- KMT2E (lysine methyltransferase 2E (inactive))
- FOXO3 (forkhead box O3)
- KDM3A (lysine demethylase 3A)
- HNRNPH1 (heterogeneous nuclear ribonucleoprotein H1)
- WDR43 (WD repeat domain 43)
- HNRNPA1 (heterogeneous nuclear ribonucleoprotein A1)
- PELI1 (pellino E3 ubiquitin protein ligase 1)
- WDR45B (WD repeat domain 45B)
- MLLT10 (MLLT10 histone lysine methyltransferase DOT1L cofactor)
- HNRNPDL (heterogeneous nuclear ribonucleoprotein D like)
- PUM2 (pumilio RNA binding family member 2)
- MED13L (mediator complex subunit 13L)
- YTHDC1 (YTH N6-methyladenosine RNA binding protein C1)
- NFE2L1 (NFE2 like bZIP transcription factor 1)
- ZFP36L1 (ZFP36 like 1 zinc finger CCCH-type)
- PKM (pyruvate kinase M1/2)
- RACK1 (receptor for activated C kinase 1)
- MYH9 (myosin heavy chain 9)
- RPS2 (ribosomal protein S2)
- HSPD1 (heat shock protein family D (Hsp60) member 1)
- CCNL1 (cyclin L1)
- NCKAP1 (NCK associated protein 1)
- SOX9 (SRY-box transcription factor 9)
- PHIP (PHIP subunit of CUL4-Ring ligase complex)
- B2M (beta-2-microglobulin)
- ZNF148 (zinc finger protein 148)
- FTH1 (ferritin heavy chain 1)
- XPO1 (exportin 1)
- NPM1 (nucleophosmin 1)
- KCTD3 (potassium channel tetramerization domain containing 3)
- SPTBN1 (spectrin beta, non-erythrocytic 1)
- KDM6A (lysine demethylase 6A)
- SSBP3 (single stranded DNA binding protein 3)
- ATP5F1B (ATP synthase F1 subunit beta)
- RPS17 (ribosomal protein S17)
- PNISR (PNN interacting serine and arginine rich protein)
- RPS12 (ribosomal protein S12)
- TRIB2 (tribbles pseudokinase 2)
- TRA2A (transformer 2 alpha homolog)
- MED13 (mediator complex subunit 13)
- RPS3 (ribosomal protein S3)
- MMP2 (matrix metallopeptidase 2)
- SRRM2 (serine/arginine repetitive matrix 2)
- AKAP12 (A-kinase anchoring protein 12)
- RPS14 (ribosomal protein S14)
- RBM25 (RNA binding motif protein 25)
- MKI67 (marker of proliferation Ki-67)
- KPNA2 (karyopherin subunit alpha 2)
- RPL3 (ribosomal protein L3)
- ADM (adrenomedullin)
- EIF3A (eukaryotic translation initiation factor 3 subunit A)
- HMGB2 (high mobility group box 2)
- HSPA8 (heat shock protein family A (Hsp70) member 8)
- DCAF7 (DDB1 and CUL4 associated factor 7)
- EIF4G2 (eukaryotic translation initiation factor 4 gamma 2)
- HIVEP2 (HIVEP zinc finger 2)
- ZMIZ1 (zinc finger MIZ-type containing 1)
- HNRNPM (heterogeneous nuclear ribonucleoprotein M)
- RBPJ (recombination signal binding protein for immunoglobulin kappa J region)
- RPL17-C18orf32 (RPL17-C18orf32 readthrough)
- ASH1L (ASH1 like histone lysine methyltransferase)
- UBE2K (ubiquitin conjugating enzyme E2 K)
- MATR3 (matrin 3)
- EIF3E (eukaryotic translation initiation factor 3 subunit E)
- PDS5B (PDS5 cohesin associated factor B)
- P4HA1 (prolyl 4-hydroxylase subunit alpha 1)
- SF3B1 (splicing factor 3b subunit 1)
- BBX (BBX high mobility group box domain containing)
- PSMD14 (proteasome 26S subunit, non-ATPase 14)
- ERRFI1 (ERBB receptor feedback inhibitor 1)
- EIF1 (eukaryotic translation initiation factor 1)
- BNIP3 (BCL2 interacting protein 3)

Decreased expression (100):
- NRG1 (neuregulin 1)
- LSAMP (limbic system associated membrane protein)
- SYT1 (synaptotagmin 1)
- NALF1 (NALCN channel auxiliary factor 1)
- LINGO2 (leucine rich repeat and Ig domain containing 2)
- GULP1 (GULP PTB domain containing engulfment adaptor 1)
- EXT1 (exostosin glycosyltransferase 1)
- LIMCH1 (LIM and calponin homology domains 1)
- PTPRD (protein tyrosine phosphatase receptor type D)
- RBMS3 (RNA binding motif single stranded interacting protein 3)
- LRFN5 (leucine rich repeat and fibronectin type III domain containing 5)
- HSPA5 (heat shock protein family A (Hsp70) member 5)
- CPED1 (cadherin like and PC-esterase domain containing 1)
- BPTF (bromodomain PHD finger transcription factor)
- ZNF804A (zinc finger protein 804A)
- FRMD4A (FERM domain containing 4A)
- DLC1 (DLC1 Rho GTPase activating protein)
- CADM2 (cell adhesion molecule 2)
- THSD4 (thrombospondin type 1 domain containing 4)
- NREP (neuronal regeneration related protein)
- NCAM2 (neural cell adhesion molecule 2)
- IGF2 (insulin like growth factor 2)
- HSP90B1 (heat shock protein 90 beta family member 1)
- COL4A5 (collagen type IV alpha 5 chain)
- ATRNL1 (attractin like 1)
- BCAS3 (BCAS3 microtubule associated cell migration factor)
- ZBTB20 (zinc finger and BTB domain containing 20)
- SCN9A (sodium voltage-gated channel alpha subunit 9)
- FMN1 (formin 1)
- CEMIP (cell migration inducing hyaluronidase 1)
- GPC5 (glypican 5)
- UNC5C (unc-5 netrin receptor C)
- SOS1 (SOS Ras/Rac guanine nucleotide exchange factor 1)
- MAPK10 (mitogen-activated protein kinase 10)
- NBEA (neurobeachin)
- CACNA2D1 (calcium voltage-gated channel auxiliary subunit alpha2delta 1)
- MBD5 (methyl-CpG binding domain protein 5)
- BMPR2 (bone morphogenetic protein receptor type 2)
- NFAT5 (nuclear factor of activated T cells 5)
- DNAH14 (dynein axonemal heavy chain 14)
- ANTXR1 (ANTXR cell adhesion molecule 1)
- PCDH9 (protocadherin 9)
- REV3L (REV3 like, DNA directed polymerase zeta catalytic subunit)
- MAML2 (mastermind like transcriptional coactivator 2)
- PLEKHA5 (pleckstrin homology domain containing A5)
- TMTC2 (transmembrane O-mannosyltransferase targeting cadherins 2)
- GREM2 (gremlin 2, DAN family BMP antagonist)
- PDE3A (phosphodiesterase 3A)
- AFF3 (ALF transcription elongation factor 3)
- COL3A1 (collagen type III alpha 1 chain)
- CUX1 (cut like homeobox 1)
- PRKCA (protein kinase C alpha)
- KLHL13 (kelch like family member 13)
- KCNIP4 (potassium voltage-gated channel interacting protein 4)
- CNTN4 (contactin 4)
- TPST1 (tyrosylprotein sulfotransferase 1)
- DKK2 (dickkopf Wnt signaling pathway inhibitor 2)
- COL4A6 (collagen type IV alpha 6 chain)
- PTPRG (protein tyrosine phosphatase receptor type G)
- PTPRK (protein tyrosine phosphatase receptor type K)
- PLAT (plasminogen activator, tissue type)
- EDEM3 (ER degradation enhancing alpha-mannosidase like protein 3)
- FHIT (fragile histidine triad diadenosine triphosphatase)
- B3GALT1 (beta-1,3-galactosyltransferase 1)
- KPNB1 (karyopherin subunit beta 1)
- PBX1 (PBX homeobox 1)
- STXBP5 (syntaxin binding protein 5)
- ADGRB3 (adhesion G protein-coupled receptor B3)
- LRBA (LPS responsive beige-like anchor protein)
- AEBP2 (AE binding protein 2)
- RNF213 (ring finger protein 213)
- BICD1 (BICD cargo adaptor 1)
- ZNF124 (zinc finger protein 124)
- SMYD3 (SET and MYND domain containing 3)
- GAPDH (glyceraldehyde-3-phosphate dehydrogenase)
- HDX (highly divergent homeobox)
- LRP1B (LDL receptor related protein 1B)
- TRMT11 (tRNA methyltransferase 11)
- SLC39A11 (solute carrier family 39 member 11)
- TRIO (trio Rho guanine nucleotide exchange factor)
- IL1RAPL1 (interleukin 1 receptor accessory protein like 1)
- CDK12 (cyclin dependent kinase 12)
- KCNT2 (potassium sodium-activated channel subfamily T member 2)
- PARP14 (poly(ADP-ribose) polymerase family member 14)
- CDH13 (cadherin 13)
- RPTOR (regulatory associated protein of MTOR complex 1)
- PDE4D (phosphodiesterase 4D)
- SLIT2 (slit guidance ligand 2)
- DIAPH2 (diaphanous related formin 2)
- MAP1B (microtubule associated protein 1B)
- ATXN1 (ataxin 1)
- NPAS2 (neuronal PAS domain protein 2)
- PHF14 (PHD finger protein 14)
- ANGPT1 (angiopoietin 1)
- IMMP2L (inner mitochondrial membrane peptidase subunit 2)
- ACBD6 (acyl-CoA binding domain containing 6)
- IARS1 (isoleucyl-tRNA synthetase 1)
- FOXP1 (forkhead box P1)
- STC1 (stanniocalcin 1)
- NCOA7 (nuclear receptor coactivator 7)
